NRG4
Homo sapiens, Harmonizome dataset LINCS L1000 CMAP CRISPR Knockout Consensus Signatures

neuregulin 4. The neuregulins, including NRG4, activate type-1 growth factor receptors (see EGFR; MIM 131550) to initiating cell-to-cell signaling through tyrosine phosphorylation (Harari et al., 1999 [PubMed 10348342]).[supplied by OMIM, Mar 2008] (NCBI Entrez Gene Database, 145957)

Link: https://ncbi.nlm.nih.gov/gene/145957
Set type: gene perturbation
Association: gene-gene associations by differential expression of gene A following perturbation of gene B
Measurement: gene expression by L1000 assay

Increased expression (250):
SSBP2 MAP7 CXCL12 FABP7 SELENOP SORL1 CETN2 PRKD3 DLGAP5 ASCL1 TPM4 GPM6A HBB IDH2 COG7 BBOX1 LGALS13 CCNA2 GPC3 SPINK2 OLFM1 GINS2 BIRC5 RBM3 IFITM1
EMP2 MSMO1 XPO7 CDH3 KIF20A PAK1 CEACAM5 CD300A TIA1 SUB1 DCK CARHSP1 NPR3 POLE2 ACKR3 GSTA4 ASH2L ANXA6 PBX1 SLC15A2 YIPF5 ARID4A AK4 SDC2 AUTS2
COMMD10 PADI2 LIMCH1 NUCKS1 IFI16 ARPC5 NREP INSIG1 OIP5 DPYD PRR5L NUDT21 HILPDA IKBKE RARRES1 TSPAN6 ACOX2 LITAF TDP1 DHRS3 SNX7 SRSF1 B3GNT1 FOXG1 CAPZB
PEX2 GATM VBP1 GPR37 PCSK1 ME2 TAF9B ENO1 AURKB ATG5 DNMT3A UQCRC2 DAZAP2 HOPX DLST RNASEH2A SELL HAUS4 GAP43 MRPS18B AMD1 ELOVL6 ITGAE TUBB2A CD59
RPA3 TMT1A PLPBP CAMK2N1 ACP6 B4GALT6 SCGB1A1 SLC35A5 LGALS1 MAL KRCC1 ITGB3BP PUF60 PCYOX1 PACSIN3 TMX1 ACE2 BCL11A PTPRZ1 TOX SPC25 RFC2 RMND1 TCEAL1 B3GALNT1
TRMT2B ANOS1 CACNB2 HIP1 ALDH1A2 ACTB IDI1 EAPP EXOC5 RAD23B CDCA3 ESD PDE4B RHOA COPS7A PROM1 ASF1B RBBP4 SKP1 HAT1 NME4 SEPHS1 SLC2A4RG ABHD10 PLAT
PXMP2 IRX5 ZBED8 MYBL2 SALL2 GCA KLHL23 CNOT8 TFPI DHTKD1 UGT2B17 SLC2A5 SELENOT MDFIC IFI44 ACTG2 SNRNP25 HADHA OXA1L RMI1 MOCS2 COL4A6 PSMD10 CEP15 MPO
ERH MDH1 NES CEACAM6 GYPC GTPBP8 NDRG2 TRAF5 IGFBP2 SPINK4 ZNF204P SRP72 SPRED2 OSGEPL1 POT1 CDC42 FABP1 F3 SLC47A1 OLR1 CCNE2 PRMT1 ACAT2 FTO SELENBP1
SLC22A4 LANCL1 SET MAD2L1 CLCA4 LSM2 GEMIN2 SF3B5 RSL1D1 B3GNT2 IL10RB NDNF NFASC SLC27A2 SPTSSA LMO2 LIMA1 PAH TMEM168 HS2ST1 DMD ANP32A SIDT1 STX10 ABLIM1
IFT52 RPRD1A CSPG5 PSIP1 PDZK1IP1 ELOVL2 TCF21 LMO3 NCAPD2 HMMR ELP4 CCNG1 USP14 CLCA1 ERLIN2 MCOLN1 COMMD8 PTHLH SIPA1L1 DNTT CES1 MAGI2 FBLN5 TMBIM4 EPHB2

Decreased expression (249):
WDR7, CHAC1, HSPA1A, PLAAT3, KLK11, APOD, NID2, AMOTL2, MT1M, DSP, ARHGAP29, H2BC12, MICAL2, STC2, GADD45A, DDX21, SNAI2, MYOF, DUSP5, ADIRF, WARS1, IER5, BMP4, ARHGEF2, KLK10,
SERPINA1, ACSL1, PLK2, RND3, CRISPLD2, FKBP11, NEAT1, COL6A2, COL6A3, FN1, DOCK9, CTSK, TPSAB1, PLIN2, PRSS23, FTH1, KRT14, HMOX1, MXRA5, SCUBE2, TIMP1, IFI27, MT1G, FHL2, G0S2,
CDKN1A, LEF1, PTK2B, ACADVL, NOTCH2NLA, JAG1, MT1E, SKIC2, IRS1, CCL19, MMP1, COL5A2, TM9SF3, SLC20A1, SLC30A1, FABP4, DNAJA3, RELB, AREG, AZGP1, SLC38A1, GJA1, PTPRE, TNS3, TM4SF1,
IRS2, ELF4, SLC7A1, HIP1R, DCN, RGS4, LUM, IGF2R, SPINK1, COL6A1, MT1X, TYMP, DYNC1H1, SLC2A6, MYC, CILP, COCH, AKAP9, KRT17, NARS1, ANKRD11, ANGPTL2, TNFRSF10B, IPO13, MLPH,
PLD3, TGFB1, HSPB8, JCHAIN, CXCL9, BASP1, SERPINB2, MICAL1, TIPARP, SLC38A2, PLXNB2, AEBP1, VWF, CCN3, SYNE3, FOSB, ASNS, SIGLEC15, COL16A1, LAMC2, PPP3CA, PKD1P1, AHNAK, DNAJB2, ID1,
AHNAK2, ZFPM2, PLXNA1, PRSS3, PLEKHM1, PILRB, ASPN, ITGA3, H2BC5, ENAH, CXCL10, DYNLL1, BRD4, EMP1, LRP8, CD36, INHBB, FILIP1L, MET, COL3A1, PERP, PLXND1, CPM, MIR22HG, CXCL2,
DUSP7, PDGFC, CHST15, BCL2L1, PRRC2C, PARP12, NAV2, SQSTM1, PLEC, TFPI2, TM4SF4, MINK1, BGN, NBPF10, PYGB, FMOD, MVP, PPP1R15A, AKR1B1, TAX1BP3, NT5E, FBLN1, CD40, RHOF, CAMTA2,
APOLD1, NXN, ZSWIM8, EIF5B, PDE4DIP, TNFRSF21, GRN, CD93, RALB, RGS16, CTSD, KANK1, QSOX1, REC8, UBR4, DDIT3, RCL1, BTG2, RRAGC, MAN2A1, FIS1, SLC7A8, PLIN1, IL1RN, RRAGA,
NPIPA1, AMIGO2, INPP4B, LOXL1, CEBPB, IGFBP6, TRIB1, CKM, LAMB3, GULP1, GLA, NPC1, LAMB1, IGF1R, PPARG, CLCN7, TPM1, ADIPOQ, SEPHS2, COL4A1, GLRX2, PIK3CA, MT1H, ANXA10, TWIST1,
CARD10, DKK1, PIEZO1, HSPG2, MEST, DNAJC2, RANGAP1, TGFA, NID1, CTSA, AP3D1, LRPAP1, SIDT2, CTH, MT1F, PLA1A, RAP2B, KIAA0930, GPX4, COL1A1, TRIP12, RPS27L, ZZEF1, TNK2
